Organism: Homo sapiens
Source: Enrichr library LINCS L1000 Chem Pert
Set type: genes differentially expressed after treatment with a drug or compound
Resource: https://clue.io/

Up-regulated or higher (51):
ACAA2, ADH5, APOE, ARL8B, ARMC1, ATF1, BABAM2, CA3, CALY, CCND2, CDH3, CEP76, CHAC1, CPD, CTNNAL1, DECR2, DYNLT3, GABRB3, GMFB, GPR176, HNRNPH3, HNRNPR, HSPA13, IDUA, IGHM,
INF2, ING1, ITGBL1, KCND3, KIAA0753, KNL1, NAP1L1, NCAPD2, NOS3, ODAD2, PAX4, PGAM1, PLCE1, PPP1R14B, PRDM16, PRKX, PTK2B, PTMA, PTPRC, PYY, RAB3GAP1, RPS6KB1, SMNDC1, TCF7, WFDC8,
ZNF148

Down-regulated or lower (37):
ALDH4A1, ATAD3A, ATXN7L1, BABAM2, BMP7, CACNB1, CALD1, CALM1, CAPNS1, CAPRIN1, CASP10, CASP6, CCHCR1, CDC45, CDH4, CHD5, CREBBP, CREM, CUL9, DCTN5, DDX3X, EHD3, EML3, FBXW12, FLOT1,
FMO2, GPATCH8, GYPA, HCG4B, HLA-DOA, IFNA2, KCNJ12, MAPKAPK2, NUS1P3, RECK, TMEM132A, TP53BP1

Gene set: CPC006 PC3 6H-bibr1532-80.0
